PATL1
Homo sapiens, Harmonizome dataset CM4AI KOLF21J CRISPRi Gene Perturbation Atlas

protein associated with topoisomerase II homolog 1 (yeast).  (NCBI Entrez Gene Database, 219988)

Set type: gene perturbation
Association: gene-gene perturbation associations by differential expression of gene A following perturbation of gene B
Measurement: gene expression by RNA-seq

Increased expression (217):
MEMO1, RGPD5, TMPRSS13, SHCBP1L, LCP2, CKM, SLC6A18, TNFRSF19, ZNF467, TUBA3D, SCG2, ECM1, ACSM4, NXPH4, AGTR1, ZNF705D, PTGER2, STX11, CCDC9B, SPRR2E, HTRA4, CTRB1, DNAI7, NMUR2, CPLX3,
POSTN, AIRE, GNRH2, SPON1, TMEM176A, CX3CL1, IL22RA1, GRIFIN, CD14, ENTHD1, FBXL8, UNC13C, TM4SF20, NPIPA8, CXCL2, UBE2W, TCAF2, REN, MYOM3, ADAD2, LCN15, C19orf67, HSD3B1, SMIM5, APOA2,
ARHGAP36, OR10A4, RLN3, IL5RA, ADIPOQ, PEAK3, ASB4, DOK2, SPATA22, OR7D2, CDC42BPB, LRRC72, TAS1R2, DLC1, ATG7, FIMP1, CIMAP1A, PPP1R2C, RNF227, CIROP, GNGT2, CES4A, GBP3, ZAR1, MYH8,
ARMS2, SPDYC, PCDHA7, TMA7, CFHR4, HLX, THPO, ZACN, SELPLG, UCN, PRB4, C5orf52, IRF5, KLRF2, PGC, GPR180, PDZK1IP1, CYP3A4, GAST, WNT11, CHRD, COLEC10, HSF4, WFDC6, SLC6A17,
FAM177B, TREH, CLEC4D, ALDH3B1, LMOD2, VWA3A, GLOD5, KCNS2, FBXO39, CGB2, FNDC9, CCL24, AKR1B15, CNTF, TCEA3, DQX1, TEKT2, P2RX3, PROK1, ALDH3A1, IGIP, TMEM253, CASQ1, CLEC18B, TTC24,
C22orf31, SRD5A2, PFN2, F13B, VSIG8, KCNV1, ITGB2, RIPPLY2, CPA1, TG, NT5C1A, TAGAP, ITGAM, PF4V1, ASCL1, NLRP3, ZNF648, KCNJ15, TECRL, OR56B4, CYP2W1, MMP12, TRPM5, RAB7B, ANGPTL5,
ZBED6, CCNO, SPNS3, GPT, FAM25G, PRSS56, TBC1D28, HOXB1, RBP4, MRGPRX3, MC5R, IGF2BP2, STX10, SMIM11, IPO13, LRRC3, KCTD4, ZNF285, PPIC, ACOT11, UPK1B, ARHGAP26, TTLL13, TMEM151A, ARRDC3,
UNC5D, CRISPLD2, SDE2, GLTP, TMOD2, TP53BP2, SDHC, ATG16L2, AREL1, SYT1, DBT, C5orf63, INTS6, ZC3H7B, C11orf58, DCTN2, SEMA3C, MVK, FNDC1, SAE1, PDHX, CCDC163, HSF1, PCDHA1, ARMC5,
SNX21, TMEM97, PHC1, GRPR, AOPEP, GSK3A, CCDC22, GPT2, ASB13, SLC26A6, AK2, AP2M1, TAF6, POLDIP2, CCDC144A, TCF24, EEFSEC

Decreased expression (105):
- NRIP2 (nuclear receptor interacting protein 2)
- LDHC (lactate dehydrogenase C)
- NOPCHAP1 (NOP protein chaperone 1)
- GJB5 (gap junction protein beta 5)
- CDK19 (cyclin dependent kinase 19)
- PTGS1 (prostaglandin-endoperoxide synthase 1)
- MYO1A (myosin IA)
- HLA-DPA1 (major histocompatibility complex, class II, DP alpha 1)
- LOC124900192 (uncharacterized LOC124900192)
- CSNK2A3 (casein kinase 2 alpha 3)
- LOC105378220
- NFE2 (nuclear factor, erythroid 2)
- CACNA1F (calcium voltage-gated channel subunit alpha1 F)
- PLGLB1 (plasminogen like B1)
- MRPL53 (mitochondrial ribosomal protein L53)
- EPPIN (epididymal peptidase inhibitor)
- TMOD4 (tropomodulin 4)
- CAPN7 (calpain 7)
- SLC12A8 (solute carrier family 12 member 8)
- ZIC3 (Zic family zinc finger 3)
- IDO2 (indoleamine 2,3-dioxygenase 2)
- ZBTB12 (zinc finger and BTB domain containing 12)
- TFPI (tissue factor pathway inhibitor)
- CAPN14 (calpain 14)
- GPR6 (G protein-coupled receptor 6)
- TMPRSS11A (transmembrane serine protease 11A)
- CHRNG (cholinergic receptor nicotinic gamma subunit)
- SERPINA10 (serpin family A member 10)
- TRIM17 (tripartite motif containing 17)
- ARHGAP20 (Rho GTPase activating protein 20)
- IGFBP7 (insulin like growth factor binding protein 7)
- RYK (receptor like tyrosine kinase)
- PDHB (pyruvate dehydrogenase E1 subunit beta)
- LYPD5 (LY6/PLAUR domain containing 5)
- TCAP (titin-cap)
- SLC11A1 (solute carrier family 11 member 1)
- JSRP1 (junctional sarcoplasmic reticulum protein 1)
- PCDH19 (protocadherin 19)
- LAMB1 (laminin subunit beta 1)
- SLC22A31 (solute carrier family 22 member 31)
- PHF20 (PHD finger protein 20)
- KLHL6 (kelch like family member 6)
- PRSS8 (serine protease 8)
- CLDN34 (claudin 34)
- RASGRP3 (RAS guanyl releasing protein 3)
- UTS2B (urotensin 2B)
- NAE1 (NEDD8 activating enzyme E1 subunit 1)
- CDON (cell adhesion associated, oncogene regulated)
- PATL1 (PAT1 homolog 1, processing body mRNA decay factor)
- DYRK3 (dual specificity tyrosine phosphorylation regulated kinase 3)
- CCDC62 (coiled-coil domain containing 62)
- PCDHB9 (protocadherin beta 9)
- ABLIM3 (actin binding LIM protein family member 3)
- MGAT3 (beta-1,4-mannosyl-glycoprotein 4-beta-N-acetylglucosaminyltransferase)
- VAMP1 (vesicle associated membrane protein 1)
- TTC23 (tetratricopeptide repeat domain 23)
- RUMY2 (RUMY family member 2)
- MAP2K7 (mitogen-activated protein kinase kinase 7)
- EVC (EvC ciliary complex subunit 1)
- DDX11 (DEAD/H-box helicase 11)
- ICOSLG (inducible T cell costimulator ligand)
- NKD2 (NKD inhibitor of Wnt signaling pathway 2)
- SPRED2 (sprouty related EVH1 domain containing 2)
- PRXL2A (peroxiredoxin like 2A)
- SCARB1 (scavenger receptor class B member 1)
- NR1H3 (nuclear receptor subfamily 1 group H member 3)
- RFWD3 (ring finger and WD repeat domain 3)
- EDRF1 (erythroid differentiation regulatory factor 1)
- CADM4 (cell adhesion molecule 4)
- GARNL3 (GTPase activating Rap/RanGAP domain like 3)
- DYNC2I1 (dynein 2 intermediate chain 1)
- SFXN2 (sideroflexin 2)
- MAP1B (microtubule associated protein 1B)
- CHMP2B (charged multivesicular body protein 2B)
- MSI1 (musashi RNA binding protein 1)
- RSPH1 (radial spoke head component 1)
- ECE1 (endothelin converting enzyme 1)
- WASHC4 (WASH complex subunit 4)
- APOBEC3B (apolipoprotein B mRNA editing enzyme catalytic subunit 3B)
- ADGRL3 (adhesion G protein-coupled receptor L3)
- SLC20A1 (solute carrier family 20 member 1)
- THOC2 (THO complex subunit 2)
- TMEM11 (transmembrane protein 11)
- CENPE (centromere protein E)
- GRIK3 (glutamate ionotropic receptor kainate type subunit 3)
- NT5DC1 (5'-nucleotidase domain containing 1)
- NIP7 (nucleolar pre-rRNA processing protein NIP7)
- SRGAP2 (SLIT-ROBO Rho GTPase activating protein 2)
- PHKA2 (phosphorylase kinase regulatory subunit alpha 2)
- OR2A14 (olfactory receptor family 2 subfamily A member 14)
- B3GNT4 (UDP-GlcNAc:betaGal beta-1,3-N-acetylglucosaminyltransferase 4)
- TRPM3 (transient receptor potential cation channel subfamily M member 3)
- FCHO2 (FCH and mu domain containing endocytic adaptor 2)
- FJX1 (four-jointed box kinase 1)
- TPRKB (TP53RK binding protein)
- F8A1 (coagulation factor VIII associated 1)
- ZCCHC14 (zinc finger CCHC-type containing 14)
- EML2 (EMAP like 2)
- PPP3CB (protein phosphatase 3 catalytic subunit beta)
- RALA (RAS like proto-oncogene A)
- PDE3B (phosphodiesterase 3B)
- KIF14 (kinesin family member 14)
- USP3 (ubiquitin specific peptidase 3)
- TNFSF9 (TNF superfamily member 9)
- SLC52A1 (solute carrier family 52 member 1)
